BE-41-AV63_0.01uM
Homo sapiens, Harmonizome dataset NIBR DRUG-seq U2OS MoA Box Gene Expression Profiles

Dose=0.01uM, Miglitol, SGLT-3 Activators;alpha-Glucosidase Inhibitors targeting GAA, SLC5A4 (Novartis, 441314)

Link: https://pubchem.ncbi.nlm.nih.gov/compound/441314
Set type: drug perturbation
Association: gene-drug perturbation associations by differential expression of gene following drug perturbation
Measurement: gene expression by RNA-seq

Increased expression (23):
- GNA12 (G protein subunit alpha 12)
- PQBP1 (polyglutamine binding protein 1)
- PPDPF (pancreatic progenitor cell differentiation and proliferation factor)
- NT5DC2 (5'-nucleotidase domain containing 2)
- NME1 (NME/NM23 nucleoside diphosphate kinase 1)
- MFGE8 (milk fat globule EGF and factor V/VIII domain containing)
- RPLP2 (ribosomal protein lateral stalk subunit P2)
- CST3 (cystatin C)
- RPS16 (ribosomal protein S16)
- BUD31 (BUD31 spliceosome associated protein)
- CTSA (cathepsin A)
- RRP7A (ribosomal RNA processing 7 homolog A)
- ELOB (elongin B)
- FBXW5 (F-box and WD repeat domain containing 5)
- CETN2 (centrin 2)
- DAD1 (defender against cell death 1)
- PTRHD1 (peptidyl-tRNA hydrolase domain containing 1)
- NDUFA11 (NADH:ubiquinone oxidoreductase subunit A11)
- CHRNB2 (cholinergic receptor nicotinic beta 2 subunit)
- NDUFS8 (NADH:ubiquinone oxidoreductase core subunit S8)
- BCR (BCR activator of RhoGEF and GTPase)
- C19orf33 (chromosome 19 open reading frame 33)
- KRT18 (keratin 18)

Decreased expression (9):
ARF4, ELAVL1, WASHC1, RPL7, CAPZA1, KRT7, PABPC4, HRNR, THOC3
